Gene list: GSE120290 Young-Old Mm Chip Muscle-Quads
Species: Homo sapiens
Database: Enrichr library Diabetes Perturbations GEO 2022
Study: GSE120290
Set type: genes differentially expressed in disease samples or models against controls
Resource: https://appyters.maayanlab.cloud/#/Gene_Expression_T2D_Signatures

Up-regulated or higher (136):
- GBP7 (guanylate binding protein 7)
- CHIT1 (chitinase 1)
- TRIM63 (tripartite motif containing 63)
- DNAJB1 (DnaJ heat shock protein family (Hsp40) member B1)
- IGF1 (insulin like growth factor 1)
- FOS (Fos proto-oncogene, AP-1 transcription factor subunit)
- PHYHD1 (phytanoyl-CoA dioxygenase domain containing 1)
- APOLD1 (apolipoprotein L domain containing 1)
- TWF2 (twinfilin actin binding protein 2)
- NETO2 (neuropilin and tolloid like 2)
- MLF1 (myeloid leukemia factor 1)
- ODC1 (ornithine decarboxylase 1)
- MFAP4 (microfibril associated protein 4)
- RPL10L (ribosomal protein L10 like)
- RC3H1 (ring finger and CCCH-type domains 1)
- RGS2 (regulator of G protein signaling 2)
- ZFP36L1 (ZFP36 like 1 zinc finger CCCH-type)
- FGL2 (fibrinogen like 2)
- CHORDC1 (cysteine and histidine rich domain containing 1)
- RASSF9 (Ras association domain family member 9)
- IRS2 (insulin receptor substrate 2)
- CNOT8 (CCR4-NOT transcription complex subunit 8)
- HSP90AA1 (heat shock protein 90 alpha family class A member 1)
- CYP2E1 (cytochrome P450 family 2 subfamily E member 1)
- SLC38A4 (solute carrier family 38 member 4)
- ALB (albumin)
- GPCPD1 (glycerophosphocholine phosphodiesterase 1)
- CDKL5 (cyclin dependent kinase like 5)
- IRS1 (insulin receptor substrate 1)
- SBK2 (SH3 domain binding kinase family member 2)
- NPC1 (NPC intracellular cholesterol transporter 1)
- CFAP43 (cilia and flagella associated protein 43)
- DZIP3 (DAZ interacting zinc finger protein 3)
- NR4A2 (nuclear receptor subfamily 4 group A member 2)
- RMDN2 (regulator of microtubule dynamics 2)
- RAG1 (recombination activating 1)
- PEG3 (paternally expressed 3)
- NPAS2 (neuronal PAS domain protein 2)
- ACTC1 (actin alpha cardiac muscle 1)
- HSPE1 (heat shock protein family E (Hsp10) member 1)
- KRTAP6-3 (keratin associated protein 6-3)
- STC1 (stanniocalcin 1)
- GCLC (glutamate-cysteine ligase catalytic subunit)
- LRRD1 (leucine rich repeats and death domain containing 1)
- ATF3 (activating transcription factor 3)
- LRRC74B (leucine rich repeat containing 74B)
- CYP39A1 (cytochrome P450 family 39 subfamily A member 1)
- NLN (neurolysin)
- ANKRD44 (ankyrin repeat domain 44)
- F2RL3 (F2R like thrombin or trypsin receptor 3)
- PPP1R15A (protein phosphatase 1 regulatory subunit 15A)
- NDUFB2 (NADH:ubiquinone oxidoreductase subunit B2)
- PPP4R2 (protein phosphatase 4 regulatory subunit 2)
- RNF26 (ring finger protein 26)
- SLC25A25 (solute carrier family 25 member 25)
- ACSM3 (acyl-CoA synthetase medium chain family member 3)
- NPPC (natriuretic peptide C)
- SRXN1 (sulfiredoxin 1)
- SLC35E3 (solute carrier family 35 member E3)
- SACK1B (scaffolding CK1 anchoring protein B)
- DDX3X (DEAD-box helicase 3 X-linked)
- CLEC2D (C-type lectin domain family 2 member D)
- PLK3 (polo like kinase 3)
- ANKRD49 (ankyrin repeat domain 49)
- PDCD10 (programmed cell death 10)
- TRMT11 (tRNA methyltransferase 11)
- NLRP5 (NLR family pyrin domain containing 5)
- METTL21C (methyltransferase 21C, AARS1 lysine)
- CACNG7 (calcium voltage-gated channel auxiliary subunit gamma 7)
- CD79A (CD79a molecule)
- LPAR6 (lysophosphatidic acid receptor 6)
- TGIF1 (TGFB induced factor homeobox 1)
- NR4A3 (nuclear receptor subfamily 4 group A member 3)
- SMOX (spermine oxidase)
- SSH2 (slingshot protein phosphatase 2)
- TYW5 (tRNA-yW synthesizing protein 5)
- ASB5 (ankyrin repeat and SOCS box containing 5)
- SLC12A2 (solute carrier family 12 member 2)
- CPEB1 (cytoplasmic polyadenylation element binding protein 1)
- HSPA1A (heat shock protein family A (Hsp70) member 1A)
- TRDN (triadin)
- GCLM (glutamate-cysteine ligase modifier subunit)
- TNFRSF19 (TNF receptor superfamily member 19)
- FZD7 (frizzled class receptor 7)
- NEDD9 (neural precursor cell expressed, developmentally down-regulated 9)
- SFT2D3 (SFT2 domain containing 3)
- SLC25A36 (solute carrier family 25 member 36)
- RAB11B (RAB11B, member RAS oncogene family)
- CDO1 (cysteine dioxygenase type 1)
- OPN1MW (opsin 1, medium wave sensitive)
- CISH (cytokine inducible SH2 containing protein)
- DUSP10 (dual specificity phosphatase 10)
- PCGF6 (polycomb group ring finger 6)
- CDKN1B (cyclin dependent kinase inhibitor 1B)
- TCP11L2 (t-complex 11 like 2)
- AVIL (advillin)
- SLC40A1 (solute carrier family 40 member 1)
- NOL11 (nucleolar protein 11)
- RDM1 (RAD52 motif containing 1)
- AR (androgen receptor)
- MID1 (midline 1)
- AKT3 (AKT serine/threonine kinase 3)
- KLF2 (KLF transcription factor 2)
- IFI30 (IFI30 lysosomal thiol reductase)
- SMC4 (structural maintenance of chromosomes 4)
- SMCO3 (single-pass membrane protein with coiled-coil domains 3)
- DNAJA1 (DnaJ heat shock protein family (Hsp40) member A1)
- OSGIN1 (oxidative stress induced growth inhibitor 1)
- SLC7A2 (solute carrier family 7 member 2)
- HSPH1 (heat shock protein family H (Hsp110) member 1)
- PIM1 (Pim-1 proto-oncogene, serine/threonine kinase)
- CIDEA (cell death inducing DFFA like effector a)
- SIK1 (salt inducible kinase 1)
- BTG2 (BTG anti-proliferation factor 2)
- LY96 (lymphocyte antigen 96)
- PRKCH (protein kinase C eta)
- HMOX1 (heme oxygenase 1)
- ADIG (adipogenin)
- CDC14A (cell division cycle 14A)
- JAK2 (Janus kinase 2)
- PTGER4 (prostaglandin E receptor 4)
- BCL6B (BCL6B transcription repressor)
- ASB4 (ankyrin repeat and SOCS box containing 4)
- CASP12 (caspase 12 (gene/pseudogene))
- ARPP21 (cAMP regulated phosphoprotein 21)
- THAP2 (THAP domain containing 2)
- WSB1 (WD repeat and SOCS box containing 1)
- TAF7 (TATA-box binding protein associated factor 7)
- CSRP3 (cysteine and glycine rich protein 3)
- NREP (neuronal regeneration related protein)
- CLDN5 (claudin 5)
- EGLN3 (egl-9 family hypoxia inducible factor 3)
- B3GALT2 (beta-1,3-galactosyltransferase 2)
- ACOT2 (acyl-CoA thioesterase 2)
- NFIL3 (nuclear factor, interleukin 3 regulated)
- KLF10 (KLF transcription factor 10)
